# CPC006 A549 6H-thalidomide-10.0

Organism: Homo sapiens
Source: Enrichr library LINCS L1000 Chem Pert
Set type: genes differentially expressed after treatment with a drug or compound
Resource: https://clue.io/

Up-regulated or higher (55):
- ABCE1 (ATP binding cassette subfamily E member 1)
- ABI2 (abl interactor 2)
- ACAA2 (acetyl-CoA acyltransferase 2)
- ACO2 (aconitase 2)
- ADAP1 (ArfGAP with dual PH domains 1)
- ADH5 (alcohol dehydrogenase 5 (class III), chi polypeptide)
- ADRA1A (adrenoceptor alpha 1A)
- ARFIP1 (ARF interacting protein 1)
- ARID5B (AT-rich interaction domain 5B)
- ATP6V0A1 (ATPase H+ transporting V0 subunit a1)
- AURKA (aurora kinase A)
- BCAP29 (B cell receptor associated protein 29)
- BCL6 (BCL6 transcription repressor)
- BTBD2 (BTB domain containing 2)
- BTF3P11 (basic transcription factor 3 pseudogene 11)
- C11orf71 (chromosome 11 open reading frame 71)
- CAPRIN1 (cell cycle associated protein 1)
- CCDC144A (coiled-coil domain containing 144A)
- CCDC59 (coiled-coil domain containing 59)
- CTSE (cathepsin E)
- CYP51A1 (cytochrome P450 family 51 subfamily A member 1)
- CYTH1 (cytohesin 1)
- DPM2 (dolichyl-phosphate mannosyltransferase subunit 2, regulatory)
- DUSP14 (dual specificity phosphatase 14)
- DYRK1B (dual specificity tyrosine phosphorylation regulated kinase 1B)
- EHD2 (EH domain containing 2)
- EPS15 (epidermal growth factor receptor pathway substrate 15)
- ERG28 (ergosterol biosynthesis 28 homolog)
- FLJ42627 (uncharacterized LOC645644)
- GLP2R (glucagon like peptide 2 receptor)
- HAUS5 (HAUS augmin like complex subunit 5)
- IGHM (immunoglobulin heavy constant mu)
- IL16 (interleukin 16)
- INPP5B (inositol polyphosphate-5-phosphatase B)
- KCNK15 (potassium two pore domain channel subfamily K member 15)
- KCNQ2 (potassium voltage-gated channel subfamily Q member 2)
- KERA (keratocan)
- KLK3 (kallikrein related peptidase 3)
- LAP3 (leucine aminopeptidase 3)
- LGI1 (leucine rich glioma inactivated 1)
- LPCAT4 (lysophosphatidylcholine acyltransferase 4)
- MTMR1 (myotubularin related protein 1)
- NOX1 (NADPH oxidase 1)
- NPHP4 (nephrocystin 4)
- NPRL3 (NPR3 like, GATOR1 complex subunit)
- NRSN2 (neurensin 2)
- OR10J1 (olfactory receptor family 10 subfamily J member 1)
- OXA1L (OXA1L mitochondrial inner membrane insertase)
- PLS1 (plastin 1)
- PPP2R5B (protein phosphatase 2 regulatory subunit B'beta)
- PRCP (prolylcarboxypeptidase)
- RAD50 (RAD50 double strand break repair protein)
- SLC5A6 (solute carrier family 5 member 6)
- TRIM13 (tripartite motif containing 13)
- ZNF586 (zinc finger protein 586)

Down-regulated or lower (38):
PTK2B, PROS1, ASMT, AKT1, TCF20, NOS3, CEP57, CDKN2D, TGFB2, ABCA6, GTF2E2, ATN1, CARMIL1, C6orf62, BHLHE40, ARHGAP35, CDC42BPA, ALX3, SH3BP5, LHCGR, AKR1B1, CAPG, SPEN, XBP1, CCDC15,
CLDN7, ZNF512B, NPR2, AGPAT4, AGPAT3, ANK2, CDKN1C, H2BC8, ABCA5, SYK, HOMER2, NMT1, ENDOU
